Organism: Homo sapiens
Source: Enrichr library LINCS L1000 Chem Pert
Set type: genes differentially expressed after treatment with a drug or compound
Resource: https://clue.io/

Up-regulated or higher (20):
GMFB USP22 PLEKHH3 CCT8L2 IDE NFKBIA CCNC WSB2 WNT7A ADAM17 HNF4A CMAS C1QA NCAPD2 NUDT7 PPP1R14B MPP3 CHML TAFAZZIN MYO1F

Down-regulated or lower (14):
AOAH API5 C2 CLIP1 CPOX DAP EPOR FUBP1 GYS1 KHDRBS3 L1CAM MAIP1 NOTCH1 TM2D3

Set: CPC017 MCF7 6H-m-3m3fbs-10.0
